# Cobimetinib_NCI-H23

Organism: Homo sapiens
Source: Harmonizome dataset Tahoe Therapeutics Tahoe 100M Perturbation Atlas
Set type: drug perturbation
Association: gene-drug perturbation associations by differential expression of gene following drug perturbation
Measurement: gene expression by RNA-seq

Cobimetinib perturbation in NCI-H23 cell line (Tahoe Therapeutics)

Increased expression (100):
RAD51B PDE4D RPS3 IMMP2L RPS12 STAT1 RPL37A ITPR2 PDE10A ZBTB20 RPL37 RPL26 ERC1 RPS8 IGF1R WWOX STAT3 BMP5 IFI6 EIF2AK2 PRELID2 PARP14 MED13L NCOA7 PCLO
RPL12 RPL35A EXOC4 RIMS2 ZNF292 ATRX DENND5B RNF213 RPS29 ENO1 DST BBX NAP1L1 SSH2 RPL23 ATP1B3 TXNRD1 MBNL2 GPRC5A RPL19 BASP1 MKI67 RPL11 TANC2 RPS27
TAS2R14 KIAA1328 RPL32 RPS6 SMYD3 ANKS1B RPL34 PDE4B PTMA MACROD2 TPI1 SEMA3C ANKRD12 RPL5 ROBO1 ATXN1 GNAS ZBTB10 WSB1 TENM3 ADARB2 B2M TOP2A RPL36 BABAM2
HLA-B RPS19 ADAR EIF1 OGA RPS27A RPLP2 TPT1 RPS2 RPS17 RPL31 RPS15 SYT1 NFE2L2 RNF145 SPIDR PNISR CACNA2D1 GSTP1 HSPB1 CDK19 PARP12 RPL35 MYOF PSME2

Decreased expression (100):
- AKAP12 (A-kinase anchoring protein 12)
- EGR1 (early growth response 1)
- HSPA5 (heat shock protein family A (Hsp70) member 5)
- MCL1 (MCL1 apoptosis regulator, BCL2 family member)
- HSP90B1 (heat shock protein 90 beta family member 1)
- RAB7A (RAB7A, member RAS oncogene family)
- GAPDH (glyceraldehyde-3-phosphate dehydrogenase)
- COPA (coat protein complex I subunit alpha)
- ZCCHC7 (zinc finger CCHC-type containing 7)
- POLR2A (RNA polymerase II subunit A)
- ITGB1 (integrin subunit beta 1)
- THSD4 (thrombospondin type 1 domain containing 4)
- PHLDA1 (pleckstrin homology like domain family A member 1)
- KPNA4 (karyopherin subunit alpha 4)
- BRD2 (bromodomain containing 2)
- NUFIP2 (nuclear FMR1 interacting protein 2)
- SLC4A7 (solute carrier family 4 member 7)
- SPRED2 (sprouty related EVH1 domain containing 2)
- EEF2 (eukaryotic translation elongation factor 2)
- POTEF (POTE ankyrin domain family member F)
- ASH1L (ASH1 like histone lysine methyltransferase)
- TPM3 (tropomyosin 3)
- CCNL1 (cyclin L1)
- FMNL2 (formin like 2)
- P4HB (prolyl 4-hydroxylase subunit beta)
- LRPPRC (leucine rich pentatricopeptide repeat containing)
- STC1 (stanniocalcin 1)
- ERRFI1 (ERBB receptor feedback inhibitor 1)
- NABP1 (nucleic acid binding protein 1)
- SETX (senataxin)
- LOC102724023 (glutamine amidotransferase class 1 domain containing 3B)
- PABPC1 (poly(A) binding protein cytoplasmic 1)
- ARPC2 (actin related protein 2/3 complex subunit 2)
- MCTP1 (multiple C2 and transmembrane domain containing 1)
- VMP1 (vacuole membrane protein 1)
- YBX1 (Y-box binding protein 1)
- TLN1 (talin 1)
- MARCHF4 (membrane associated ring-CH-type finger 4)
- RICTOR (RPTOR independent companion of MTOR complex 2)
- ACTN1 (actinin alpha 1)
- GFPT1 (glutamine--fructose-6-phosphate transaminase 1)
- KRT18 (keratin 18)
- KDM2A (lysine demethylase 2A)
- SMURF2 (SMAD specific E3 ubiquitin protein ligase 2)
- SHC1 (SHC adaptor protein 1)
- HERC4 (HECT and RLD domain containing E3 ubiquitin protein ligase 4)
- GLS2 (glutaminase 2)
- FOS (Fos proto-oncogene, AP-1 transcription factor subunit)
- PTPN12 (protein tyrosine phosphatase non-receptor type 12)
- CRY1 (cryptochrome circadian regulator 1)
- CAMTA1 (calmodulin binding transcription activator 1)
- EXT1 (exostosin glycosyltransferase 1)
- JMJD1C (jumonji domain containing 1C)
- COG5 (component of oligomeric golgi complex 5)
- GNAI3 (G protein subunit alpha i3)
- PFN1 (profilin 1)
- SRGAP1 (SLIT-ROBO Rho GTPase activating protein 1)
- WASF2 (WASP family member 2)
- NF1 (neurofibromin 1)
- NOP58 (NOP58 ribonucleoprotein)
- STK4 (serine/threonine kinase 4)
- ELL2 (elongation factor for RNA polymerase II 2)
- ARF4 (ARF GTPase 4)
- CDK17 (cyclin dependent kinase 17)
- PIBF1 (progesterone immunomodulatory binding factor 1)
- TFPI2 (tissue factor pathway inhibitor 2)
- PDLIM5 (PDZ and LIM domain 5)
- ANXA5 (annexin A5)
- RBM25 (RNA binding motif protein 25)
- DOCK5 (dedicator of cytokinesis 5)
- PTK2 (protein tyrosine kinase 2)
- AGO2 (argonaute RISC catalytic component 2)
- CCT4 (chaperonin containing TCP1 subunit 4)
- FOSB (FosB proto-oncogene, AP-1 transcription factor subunit)
- KCNMA1 (potassium calcium-activated channel subfamily M alpha 1)
- E2F3 (E2F transcription factor 3)
- ARIH1 (ariadne RBR E3 ubiquitin protein ligase 1)
- UBA6 (ubiquitin like modifier activating enzyme 6)
- GART (phosphoribosylglycinamide formyltransferase, phosphoribosylglycinamide synthetase, phosphoribosylaminoimidazole synthetase)
- RHEB (Ras homolog, mTORC1 binding)
- SRPK1 (SRSF protein kinase 1)
- EIF2AK3 (eukaryotic translation initiation factor 2 alpha kinase 3)
- COPB2 (coat protein complex I subunit beta 2)
- NUP58 (nucleoporin 58)
- CANX (calnexin)
- ACTR2 (actin related protein 2)
- RLF (RLF zinc finger)
- WNT2B (Wnt family member 2B)
- UBE2H (ubiquitin conjugating enzyme E2 H)
- ZSWIM6 (zinc finger SWIM-type containing 6)
- FXR1 (FMR1 autosomal homolog 1)
- PCBP2 (poly(rC) binding protein 2)
- ACBD3 (acyl-CoA binding domain containing 3)
- SRRM2 (serine/arginine repetitive matrix 2)
- SHANK2 (SH3 and multiple ankyrin repeat domains 2)
- NTSR1 (neurotensin receptor 1)
- HSPA9 (heat shock protein family A (Hsp70) member 9)
- CRK (CRK proto-oncogene, adaptor protein)
- NFAT5 (nuclear factor of activated T cells 5)
- WNK1 (WNK lysine deficient protein kinase 1)
